CPC006 MCF7 6H-piplartine-10.0
Homo sapiens, Enrichr library LINCS L1000 Chem Pert

Set type: genes differentially expressed after treatment with a drug or compound
Resource: https://clue.io/

Up-regulated or higher (134):
C11orf71, CYP2W1, ZNF10, HEXIM1, CYLD, PDK3, ADAM12, PKLR, CCL25, GNS, ESR1, CLIP1, UBQLN2, PTK2B, DPM2, PIP4K2C, HOMER2, PRY, CYP1A2, PLCE1, HNF4G, DTL, REEP4, IL17RC, LILRB3,
IGHMBP2, WASHC3, CPD, IL6ST, WNT7A, HMX1, LAP3, NOX4, UBE2C, HNRNPA0, ELAC2, SH3BP5, HSPH1, ATP6V1E1, FGF5, PRPF18, PITPNM1, NR0B2, AASS, TBC1D9B, TFDP2, ASMTL, CRY2, PAX4, EPS8,
C5, DICER1, HCRT, RNF34, FOXC2, CFH, PPP1CC, RPA1, AKR1B1, ERLIN1, IDUA, MIA2, MAB21L1, HINT1, PTMA, SYNGR3, SLC1A4, TCP11L1, RNF167, INVS, CYP2E1, ADCYAP1, TMEM131L, FBXL12, WASHC4,
IGHM, ZNF586, PCDH7, CALM3, KAT7, ADH5, CDR2L, LOXL1, NPBWR2, NALF1, KDM4C, MAPKBP1, NR0B1, ASS1, HERC6, ASPH, C6orf62, CNPPD1, CDC40, ZWILCH, EDA2R, CALU, ITGB3, TJAP1, WSB2,
NPHS1, DCLK1, CAST, MPZL1, APOE, OGT, CDHR1, HSP90B1, PROM1, PRR14L, CDC45, TBC1D1, MELK, EPOR, KHDRBS3, ENDOU, RREB1, PRCP, MTHFD2, LIMCH1, SLC27A3, AKAP8L, NRXN3, PKP3, NPEPL1,
ZNF516, AMDHD2, CCR9, DVL1, ALDOB, MAU2, FAM149B1, NRXN2, ASRGL1

Down-regulated or lower (70):
ADD3, ADK, AFF1, ALDOC, APRT, ARHGAP25, ARHGAP33, ARID3B, ARID5B, ARL2BP, ASGR1, ASMT, ATP2A3, ATP2C1, ATP6V1D, ATP9A, B9D2, BABAM2, BCAT1, BCR, CALD1, CALM1, CALU, CASP2, CCDC33,
CCDC40, CCHCR1, CD3G, CD4, CENPM, CEP57, CHCHD7, CLCN7, COPB2, CORO2B, CORT, CRHR2, CSTF1, CTNNA1, DCP1A, DDX19A, DLK1, DNAH6, DOK4, DYRK1B, FBRS, FDFT1, GGCX, GH1, GNPAT,
GPR161, H6PD, HESX1, HS3ST1, LPCAT4, LPGAT1, LRRC15, LSM14A, NAV2, NRAS, NTRK2, RAC2, SPAG7, STAT5B, TMCO1, TMEM230, TMEM97, TRAPPC6A, ZNF821, ZNF83
